Set: boldine-2804
Species: Homo sapiens
Database: Harmonizome dataset CMAP Signatures of Differentially Expressed Genes for Small Molecules
Set type: small molecule perturbation
Association: gene-small molecule associations by differential expression of gene following small molecule perturbation
Measurement: gene expression by microarray

Increased expression (100):
TMC6 KCNQ3 ZNF518A SLC41A3 MMP3 SPN CAMSAP1 RAD54L2 BRF1 SARM1 ITM2A CAVIN1 FFAR2 CDKN2A SMAD5-AS1 BMP1 NIPAL3 H4C5 TP63 HBEGF SPTBN1 RAB3IL1 ANGPTL2 ORAI2 MNMIP1
CCDC87 AKAP8L MRC2 ACTN2 FAM182B FKBP8 SPINK5 NKX3-2 EGF PRDX2 CILP NCAM1 RPH3A TMEM63A GSK3A PSORS1C1 ICOSLG GOLGA8A PHF7 ITGB1 XDH PKNOX1 CLEC4M HOXB5 SMPDL3B
TRO CYP1A1 ABCB8 IGLV1-44 BEGAIN ACADS GMPR BMP8A CD84 NDST1 RPS28 CYP1B1 DYNC1LI2 GPR21 RNF39 PLAT SLC48A1 HDLBP SPRED2 FN1 FCGR2C B3GALT4 EPS8L3 TNFRSF25 ZNF446
CHRNB3 TSC22D2 HLA-DQB1 NR2F1 HFE TBX5 FUT3 NRF1 CACNA1I NTF3 LEPR VARS1 PDCD6 ATP7A ENO3 LTBP4 GNRHR LARP4B LOC647070 PARP3 CBX2 NR2C1 TGM2 CD34 CLCN7

Decreased expression (96):
- ABLIM3 (actin binding LIM protein family member 3)
- ACADSB (acyl-CoA dehydrogenase short/branched chain)
- ACVR2B (activin A receptor type 2B)
- ADGRE5 (adhesion G protein-coupled receptor E5)
- ANXA1 (annexin A1)
- ARHGDIG (Rho GDP dissociation inhibitor gamma)
- AXIN1 (axin 1)
- BAG4 (BAG cochaperone 4)
- BBC3 (BCL2 binding component 3)
- BEX4 (brain expressed X-linked 4)
- BPGM (bisphosphoglycerate mutase)
- BTBD2 (BTB domain containing 2)
- CD2AP (CD2 associated protein)
- CDK3 (cyclin dependent kinase 3)
- CDR2L (cerebellar degeneration related protein 2 like)
- CHRM3 (cholinergic receptor muscarinic 3)
- CLCN6 (Cl-/H+ antiporter 6)
- CLDN4 (claudin 4)
- CLN6 (CLN6 transmembrane ER protein)
- CRYBB2P1 (crystallin beta B2 pseudogene 1)
- CSK (C-terminal Src kinase)
- DBNDD1 (dysbindin domain containing 1)
- DEAF1 (DEAF1 transcription factor)
- DSCAM (DS cell adhesion molecule)
- DYNC2H1 (dynein cytoplasmic 2 heavy chain 1)
- EFHD2 (EF-hand domain family member D2)
- EFNA1 (ephrin A1)
- FBXL2 (F-box and leucine rich repeat protein 2)
- FSD1 (fibronectin type III and SPRY domain containing 1)
- GARRE1 (granule associated Rac and RHOG effector 1)
- GCC1 (GRIP and coiled-coil domain containing 1)
- GHR (growth hormone receptor)
- HOXC6 (homeobox C6)
- IFIT5 (interferon induced protein with tetratricopeptide repeats 5)
- IFT22 (intraflagellar transport 22)
- IGFLR1 (IGF like family receptor 1)
- INPP5E (inositol polyphosphate-5-phosphatase E)
- KCNK15 (potassium two pore domain channel subfamily K member 15)
- LMBR1L (limb development membrane protein 1 like)
- LRRC61 (leucine rich repeat containing 61)
- LZTR1 (leucine zipper like post translational regulator 1)
- MAPKBP1 (mitogen-activated protein kinase binding protein 1)
- MAST4 (microtubule associated serine/threonine kinase family member 4)
- METTL16 (methyltransferase 16, RNA N6-adenosine)
- MXD3 (MAX dimerization protein 3)
- MYL12A (myosin light chain 12A)
- NBEAL2 (neurobeachin like 2)
- PAQR3 (progestin and adipoQ receptor family member 3)
- PARP12 (poly(ADP-ribose) polymerase family member 12)
- PC (pyruvate carboxylase)
- PCF11 (PCF11 cleavage and polyadenylation factor subunit)
- PELI1 (pellino E3 ubiquitin protein ligase 1)
- PGP (phosphoglycolate phosphatase)
- PIGT (phosphatidylinositol glycan anchor biosynthesis class T)
- PLCB3 (phospholipase C beta 3)
- PLCXD1 (phosphatidylinositol specific phospholipase C X domain containing 1)
- PLD2 (phospholipase D2)
- PLEKHB1 (pleckstrin homology domain containing B1)
- PPM1G (protein phosphatase, Mg2+/Mn2+ dependent 1G)
- PPT2 (palmitoyl-protein thioesterase 2)
- PRR15L (proline rich 15 like)
- PRSS22 (serine protease 22)
- PTK6 (protein tyrosine kinase 6)
- RAC3 (Rac family small GTPase 3)
- RPS6KA4 (ribosomal protein S6 kinase A4)
- SCAI (suppressor of cancer cell invasion)
- SENP7 (SUMO specific peptidase 7)
- SFT2D2 (SFT2 domain containing 2)
- SIGIRR (single Ig and TIR domain containing)
- SLC25A23 (solute carrier family 25 member 23)
- SLC25A32 (solute carrier family 25 member 32)
- SLC2A8 (solute carrier family 2 member 8)
- SLC4A8 (solute carrier family 4 member 8)
- SLC67A1 (solute carrier family 67 member 1)
- SP1 (Sp1 transcription factor)
- SPIDR (scaffold protein involved in DNA repair)
- SULT2B1 (sulfotransferase family 2B member 1)
- SYCP2 (synaptonemal complex protein 2)
- TARP (TCR gamma alternate reading frame protein)
- TMEM254 (transmembrane protein 254)
- TMEM38B (transmembrane protein 38B)
- TMEM62 (transmembrane protein 62)
- TRAIP (TRAF interacting protein)
- TRAPPC14 (trafficking protein particle complex subunit 14)
- TRNAU1AP (tRNA selenocysteine 1 associated protein 1)
- TSPO (translocator protein)
- TWSG1 (twisted gastrulation BMP signaling modulator 1)
- UBE2S (ubiquitin conjugating enzyme E2 S)
- USB1 (U6 snRNA biogenesis phosphodiesterase 1)
- VWA1 (von Willebrand factor A domain containing 1)
- ZBTB10 (zinc finger and BTB domain containing 10)
- ZBTB3 (zinc finger and BTB domain containing 3)
- ZCWPW1 (zinc finger CW-type and PWWP domain containing 1)
- ZNF250 (zinc finger protein 250)
- ZNF552 (zinc finger protein 552)
- ZNF639 (zinc finger protein 639)
